Gene list: Dequalinium
Species: Homo sapiens
Database: Enrichr library LINCS L1000 Chem Pert Consensus Sigs
Set type: genes differentially expressed after treatment with a drug or compound
Resource: https://maayanlab.cloud/sigcom-lincs/#/Download

Up-regulated or higher (235):
REG1A, CALB1, ERBIN, TOB1, PTCH1, MFHAS1, TMEM123, DEPP1, ASNS, TPD52, ERP29, GSDMB, SEL1L3, CDCP1, CSGALNACT1, GATM, CTSZ, NES, CEBPG, LXN, OLFM4, LTBP1, TIMM9, PDP1, ARG2,
ITGB1BP1, DDIT4, TWF2, SYBU, SCD5, MNAT1, CCPG1, CNOT7, GRK5, RCN1, DUSP5, XPOT, DEPTOR, LY96, EFEMP1, TBL1XR1, CBS, ISG20, TFF3, STC2, SLC1A4, IGFBP1, ZBTB38, CD55, GNG11,
COL15A1, SLC3A1, ANKRD28, PCK2, TAF15, F3, SIRT3, PLAAT3, PDE4DIP, PLA1A, TCEA1, GDF15, CDC34, FUT8, HNRNPA0, SLC7A7, PSPH, PRODH, TPD52L1, UBE2E1, FXR1, DDIT3, GBP2, EIF5A, XBP1,
CTH, SLC35G2, PHGDH, CARMIL1, SERPINB9, CCNI, EIF4EBP1, UAP1, BMP6, SLC3A2, CNIH4, GOLM1, TNIK, SLCO4A1, GNG12, CNBP, RHOBTB3, SLC7A11, DPEP1, DPYSL3, SLC7A1, ADD3, DEFA6, SHMT2, MET,
ANK2, RETSAT, BBX, MYO6, SLC7A5, LTF, ATF3, RAD23B, MMP1, GSPT2, TRIB3, MOXD1, FST, MEX3D, SLC30A1, SERP1, SLC16A5, MAT2B, CRISP3, PDLIM4, EEF1D, OGT, INSIG2, DKK3, SLC7A8,
PDCD10, TM6SF1, PLIN2, BTG2, BTG1, ACSM3, METRN, POU2AF1, HECA, E2F2, RPS6KA2, ZNF395, APOBEC1, TRAF5, NLGN4X, FBXW2, RSL24D1, SEL1L, GALNT7, LUM, FNDC3B, ARNT2, ITGB3, JCHAIN, UPP1,
ZBTB18, KRT19, GPSM2, DPP4, TSC22D3, HERPUD1, SPINK1, ATF4, SERPINE2, CDV3, MTHFD2, AUH, KDM7A, ALDH2, CHAC1, IGFBP5, MZB1, TM4SF20, INPP4A, MBP, INHBE, MORC4, G0S2, CXCL9, KRT20,
RESF1, NUPR1, ITGA6, SERPINB5, ARHGAP5, FADS3, DEFA5, ICAM2, PDE10A, ITPR3, SLC39A14, WIPI1, KYAT3, TSPAN8, EEF1A2, PMAIP1, HSPG2, MEP1A, PDIA3, TBC1D9, DACH1, DNAJB9, MMP14, SLC1A5, FYN,
CHST2, MOCOS, CD40, PYCR1, CAB39L, PSAT1, CFH, RPS6KA5, LARP6, PTP4A2, TES, ID1, TM4SF4, GREM1, ZEB1, PDCD4, CNN3, TXNIP, MCAM, ALDH6A1, ALOX5, SRP9, HSPA13, NNMT, RNF187,
LGALS4, GALNT3, ACSL5, PLS3, AGR2, PAK2, LMO4, PITX1, TSPAN13, TCIM

Down-regulated or lower (246):
BCL2A1, EGR2, GOLGA8H, PEG3, ADGRA3, LYPD3, TRIM29, PAPSS2, TRAP1, TNFAIP3, TRMT2B, ZYX, POLR2J2, LPCAT1, PGAM1, SRRT, TKTL1, EFNB2, MXRA7, CLEC7A, UBE2G2, SLC39A8, LDOC1, CLDN10, OLFM1,
LGALS3BP, CLEC2B, MUC16, ABHD6, PPP4R3A, TIMP3, MATN2, S100A8, CLEC11A, SC5D, PHACTR4, CLN5, TSPAN7, AKR1C1, IL10RB, KRT17, NFKB1, TUBA1A, GPR183, GPER1, TARBP1, NYNRIN, ZNF185, TCTA, HSPB8,
TRIB2, INAVA, KYNU, AZU1, SCRIB, ABHD11, DDX39A, CTSG, BEX1, TMEM100, FN1, CELSR2, TNFSF10, DSTYK, DUSP2, PTN, PTGER4, GGA2, FCER1A, GNAI1, AQP1, TIMM8B, RNF125, METTL9, RSL1D1,
IQCK, HOXC4, ARG1, ANXA2, ARHGAP17, TMEM131L, ZNF394, PI3, REL, GPNMB, LYRM2, ACACA, HPGD, LYPD1, BHMT2, UCHL1, CFAP20, SERPINB2, MUC5B, KRT14, COCH, CALML5, HOPX, GALNT11, HNMT,
ABCG2, C7, PRMT1, SERPINA5, NDUFA3, AHI1, PROM1, ZIC1, NDUFAB1, ZNF512B, DCAF16, CARHSP1, HIP1, CD36, DMTF1, MYOF, WT1, SLPI, MPPED2, AUTS2, BASP1, THBS1, ZEB2, ZNF331, DMXL2,
DOCK10, PPFIBP1, SNRNP25, AHNAK2, AKAP9, COL7A1, IFI27, KRT16, RUNX3, KLF4, KLK11, NR2F2, S100A9, DMXL1, IGLL1, GDE1, CA2, EMP2, AP1G1, STAP2, GSTP1, ID4, CEP135, KAT8, GRAMD4,
NPIPB3, SCNN1B, ZMAT3, ZKSCAN1, KLK6, COG7, CHGB, IER5, RELB, HIRIP3, CHODL, CRYBG1, MCM10, KRT5, SPINK2, PUF60, TOX3, POLR2J, MNDA, SPON1, CSTB, SLC44A4, NR4A3, AOX1, CD14,
PRTN3, FCGBP, FRZB, YWHAH, TENT5A, PALLD, AQP3, AHR, MELK, POLR3E, SGPL1, PRSS21, TSPYL4, BBOX1, KIF3B, FMO2, MICAL1, NTAN1, SCG2, ERI2, KLK5, MEIS1, CES1, AKR1C2, ADGRL2,
SLC47A1, CXCL2, KCTD12, EMX2, MRPS16, CLU, SKAP2, NEFH, CSRP2, SLC25A1, SPINK5, ISYNA1, SPP1, MSLN, QPRT, PTBP2, MSMB, CX3CR1, CSAD, HSD17B11, NAAA, WFDC2, RBMS1, CD37, DCTN5,
KLK8, NME4, KLK7, UBFD1, RNF130, MPHOSPH8, SCGB2A1, LITAF, SULT1A1, CP, NIP7, LAS1L, GINS2, ARMCX1, MLLT11, MED6, CXADR, CETN2, LRP2, TUBB2A, NPIPA1
